H2BC21
Homo sapiens, Harmonizome dataset CM4AI KOLF21J CRISPRi Gene Perturbation Atlas

H2B clustered histone 21 (NCBI Entrez Gene Database, 8349)

Set type: gene perturbation
Association: gene-gene perturbation associations by differential expression of gene A following perturbation of gene B
Measurement: gene expression by RNA-seq

Increased expression (256):
INHBC MYBPC1 SLC25A45 PROB1 GJB3 FETUB XCL1 OLFM4 SFXN3 SHCBP1L MYCT1 NOD2 NDST4 PDIA2 CSRP3 CLEC12B MS4A4E SLC26A4 ROBO4 SIGLECL1 PI16 ENTHD1 CX3CL1 PRELP OTUD6A
CA9 SFTPB RTP3 BTBD16 BTBD18 PRSS21 IFI27 PITX3 PRG2 AREG AMPD1 GHRH SPX HLA-DPA1 CPLX1 SLC28A3 OCM2 PSCA MEIKIN CX3CR1 SHE TAS1R1 TBATA ADH6 GALR3
DCST1 LOC124901872 PROZ TREX2 MIOX KHDC1L C15orf62 GATA1 GATA4 SOAT2 IL16 ACE2 LMNTD2 CYP2C9 H3-5 SCPPPQ1 OR9H1 ANKRD42-DT NHERF4 MDFIC2 CCDC197 CRACDL HJV DERPC CCDC9B
ZAR1L VCX3B PPM1M EIF4A1 PTPRH PRB4 PRB2 PCDHA8 PCDHA7 DPF3 ZCWPW1 HBA2 GUCA1C VSX2 GHSR DSG1 TACR2 SBSN MS4A13 C1QTNF2 C1QL3 APOBEC1 MYH13 MSX1 ULBP1
C3orf80 AGTR1 TIGIT GDPD3 EBF3 DNAJB13 IGFBP7 CNTF ERICH4 ERICH6 RGS11 MORN5 PLA2G12B VWF IP6K3 MYH7B SEL1L2 MORC1 CABP7 DUSP26 GPR62 GP1BB PCDHGB4 TMEM31 OPRK1
SLC17A8 SMR3B ENTPD3 PCDHGA7 MESP1 APBB1IP ITGA11 PRPH ALOXE3 TTC16 C16orf78 SLC11A1 SULT2A1 NXNL1 CDC20B QNG1 CYSLTR1 TIGD3 BPIFB4 TMEM204 ITGB7 HAVCR1 OR2F1 CLEC7A ACKR1
EIF4E1B SYTL4 ANXA1 RERGL WFDC10A LCP2 ADRA1B SMPD1 TRPM8 ZPBP SLC36A2 LYZL4 CD8A GALNTL5 TMEM45B C1orf185 HEPACAM ACTR3C DYTN DES SCGB1A1 SOWAHD CFH BCAS1 IL12A
PRCD PTGDS ZNF648 CDCP2 SPTA1 LRRIQ4 ADCY4 CA5A EML3 DHRS2 RBP5 SLC25A12 CYP2S1 CCDC183 MYH10 GRM2 RCN3 AKT1 ZNF638 SMAD5 GPR141 DYRK1B UBALD2 ATXN2L C19orf53
TEX15 CCNT1 HAUS4 CNOT1 ZNF70 PIAS4 EHHADH HP1BP3 NHLH2 INSL6 SP140L IAPP ADH4 NPSR1 PRSS36 WDR72 C5orf47 HCLS1 IL34 FAM194C DDX60 SLC9A7 PLOD1 PSMD10 FOXK2
ARHGAP35 POPDC2 PRDM7 TRIQK PCBP1 LEF1 C6orf163 CCNB1IP1 ZNF852 PCDHB2 CD44 SPTBN2 NDUFC1 PRUNE2 POLR2E DMAP1 DONSON KAT2A DAB2IP PTPN9 SND1 SPESP1 SLC9A9 ATF4 PSMA3
CRYGD RAB19 PEX2 DAXX MSANTD7 RFXANK

Decreased expression (114):
IRAG2, ZNF582, ZC3H11A, AKAP14, SCN2A, TMEM151A, SLC15A5, LRG1, BRINP2, BMP4, GRHL1, C2CD2L, LOX, MAP3K6, OTOA, PNLIPRP1, TMPRSS7, GC, WNT16, ACTL6B, GTSF1, OPLAH, TMEM179, CBY2, OR2A14,
SDSL, KCNJ10, OR2H2, NGB, C17orf107, UTS2B, LRRC3, ECE2, HSF5, C3orf49, TMPPE, BHMT, OR4D1, GOLGA8H, SLC24A5, SETD4, INPP4B, GSTM3, CCDC167, CEPT1, ASIC2, ZNF557, TMEM218, ELOVL4, ADAMTS13,
ATAD3A, NATD1, IGDCC4, KCNJ3, TRIM68, C11orf52, IDUA, ATG12, RHOT2, C9orf153, RNF34, TMEM14C, SOX11, ALKBH2, ATP6V0E1, PPM1L, FTO, AOX1, TOLLIP, TCEAL2, MTRR, ING3, AP3B2, C1orf167, SULT1C4,
ECEL1, ZNF784, BCL3, RINT1, GOT2, RBM10, DMXL1, POGK, PCGF1, TECTA, IKBIP, BBX, ENOPH1, SHB, SUPT5H, ZNF778, DYDC2, ZFP91, CCS, UBE2Q1, PHTF1, ALDH1A3, TAC1, NOC4L, SLC9A5,
NPHP4, TEF, RUMY2, PPP2R2D, EWSR1, MIMS1, ZNF862, RIMS2, RDH14, GLP1R, STC2, RAB8A, AFDN, DHCR7
